# Il4R Increase Allergic Asthma GSE52742 1

Organism: Homo sapiens
Source: Enrichr library RNAseq Automatic GEO Signatures Human
Set type: genes differentially expressed between conditions of a GEO RNA-seq study

Up-regulated or higher (250):
ABAT ABCC10 AC004076.9 AC111200.2 AC245100.1 ACVR2A ACY1 ADAM23 ADI1 AF011889.5 ALDH1L1 ANK1 ANKAR ANKRD9 ANPEP AP2S1 AP3S2 APLF APOOL ARF3 ARHGAP22 ARHGAP32 ARHGEF12 ARPC1B ASAP1
ATL1 ATP5MC3 ATP6V0A1 ATP6V0C B3GAT1 BACC1 BACH2 BCL6 BLTP3A CA13 CACFD1 CAMTA1 CAPN1 CARD16 CARD9 CARMIL1 CAV2 CCT6A3P CDIP1 CDK19 CDKL1 CH507-9B2.1 CLCN4 CLEC2B CLUHP3
CMC1 COPS4 CORO1B CORO1C CSAD CTD-2192J16.17 CTD-2207O23.3 CTSZ CUBN CYP1B1 DACT1 DLC1 DSE EMD ENAH EPS15L1 EXD3 EXTL3 FAM13B FAM157A FBXL13 FCER2 FCHO2 FES FGR
FKBP1A FKBP8 FTH1 FZR1 GCNT1 GCOM1 GLYATL1P1 GNAS GNB5 GPSM3 HCLS1 HECTD4 HES7 HMG20B HS6ST1 HSPA7 IFITM2 IFT81 IGHD IGHV3-66 IGKV2-30 IKBKG IL4R ILK ITGB3BP
ITM2B JARID2 KCNAB2 KLHL8 KPNA3 LAIR1 LGR4 LINGO3 LIX1 LRCH4 LRRC37B LRRC8D LSM1 LYL1 MED31 MEMO1 MICA MITF MOB2 MRTFA MT-ATP6 MT-CO1 MT-CO2 MT-CYB MT-ND1
MT-ND2 MT-ND4 MT-ND4L MT-ND5 MTATP6P1 MTFR1L MTRF1L MYL6 MYO15B NCF1C NCK2 NELFCD NIBAN2 NME4 NPEPL1 NPIPB5 NRIP1 NUAK2 OPHN1 OR2A1 ORAI3 PARVB PBLD PCDH9 PCGF6
PDCD10 PDE4C PIAS2 PIK3CB PKD1 PMEPA1 POC1B PPM1A PPM1L PRUNE2 PSD3 PTPRS QTMAN R3HDM4 RAB37 RASA1 RBM14-RBM4 RBM38 REPS2 RERE RIOK3 RIPOR1 RIPOR3 RMDN2 RNF220
RP11-146B14.1 RP11-176H8.1 RP11-206L10.2 RP11-465B22.3 RP11-632K20.7 RP11-80H18.3 RP11-958N24.1 RP11-974F13.5 RP5-862P8.2 RPS26 RXRA SAMD4A SAT1 SAXO2 SAXO6 SCLT1 SERPINA1 SESTD1 SGMS1 SH3BP2 SIAH2 SIDT2 SLAIN2 SLC28A2 SLC2A6
SLC30A4 SLF1 SLMAP SLX4 SNN SNX22 SNX29 SNX29P2 SPRY1 SRGAP1 SSBP2 ST6GALNAC3 STAB1 STIM1 STK40 STRADB SUSD1 SYN3 TANGO2 TAPT1 TCL1A TGFB1 THBS1 THRB TLN1
TMEM106C TMEM185A TP53I13 TPST1 TPST2 TRAF7 TREML2 TRIB2 TTC33 TTC9 TTYH3 TYK2 TZMP1 UBXN6 UNK USF2 USP12 UST YBX3 YY1AP1 ZC2HC1A ZC3HAV1L ZNF438 ZWILCH ZYX

Down-regulated or lower (250):
METTL8, RP11-500M8.7, FNDC3B, RNASEK-C17orf49, DNAJB14, ABO, PREPL, KPNA2, RDX, COL4A3, BUB3, PLPP3, UNC50, GEN1, H1-5, AP000936.1, EEF1A1P12, H2AC15, RAB11FIP2, UTP14A, MBIP, NBPF15, ATG13, EPRS1, CHEK2,
MCOLN2, LDHA, XPOT, OSTC, CITED2, KLF6, CHI3L2, EEF1A1P19, USP16, H3C8, ERC1, SSR3, TRIM69, GPR183, SLC30A7, CLECL1, MRPL13, H4C6, POLR3D, PSME3IP1, H3C12, SLC16A4, PIM2, HLA-DRB3, PYHIN1,
RTRAF, IBTK, H3C2, PSPH, CLOCK, PLAAT4, RPS14, KLHL15, BZW2, VOPP1, PTPN7, CCDC39, RESF1, ARMC10, IGHV4-39, PLXNC1, CLSPN, ZBTB32, DUXAP9, H3C15, NIP7, EIF6, SAR1B, ACAD11, TXNRD1,
WHR1, NPM1, ESR1, PRPF18, RASGRP1, TNFRSF13B, MYBL2, METTL2A, KBTBD6, CAPRIN1, MDFIC, SPCS3, ITPRIPL2, CALR, MCC, PLEKHG7, TFDP1, TPX2, GINM1, KANK1, ZNF486, DMXL2, SPATA7, LRRFIP1P1, H2AC17,
H4C13, PSMA7, VPS33A, PLP2, TARS2, GINS2, ZBTB1, TSNAX-DISC1, SLC43A1, MASTL, DSEL, BMS1P4, CYP27C1, TPMT, CPSF4, XXBAC-BPG248L24.12, SAMD9L, RBBP9, ASF1A, STYX, SGPP1, DNAH8, H2AC14, ANKRD36C, COX11,
H4C12, SMG1P2, ZNF98, SMARCB1, KBTBD11, CDK6, PUS7L, UQCC6, PALS2, NFU1, HDLBP, RP11-438J1.1, MAPK6, AGAP4, PCGF1, H2BC13, CMAHP, ARHGAP31, IFT25, GPM6A, PABPC4, RIOX2, BAG2, AGBL2, THNSL1,
RP11-75L1.2, TK2, NSA2, EIF2A, MPZL1, PPA1, BTBD6P1, TMED5, SPTY2D1, PPID, PEBP1, H3C7, TCTN3, GSDME, AKAP9, ZNF253, TM9SF2, SRI, H2BC17, PPP1R2, RBM3, EIF3A, CDKN2C, SDAD1, TREM1,
MCM4, IL9RP3, H2BC14, CYRIA, CD1C, ADAM17, ERO1A, RP11-252A24.2, ERAP1, HMGB2, TFRC, DOLPP1, MKI67, RP11-343C2.11, ANKRD36, SRPRB, WDCP, YIPF5, CD80, CLCN5, UGT2B17, TTN, PI4K2B, GPR155, ANKDD1A,
CD27, SOAT1, RUVBL1, PRRC1, ATP11C, ZNF587B, CYB5D1, BHLHE41, CCDC141, TSLIG2, RNFT2, ST3GAL5, GUSBP3, ALDH18A1, GTPBP8, LSM8, H2AC13, ICMT, CDC23, H2AC4, CYP51A1, HSPD1, DOCK10, PASK, MTIF2,
GPN1, CAPS, NDUFB9, SHLD3, SACS, CEP97, TMCO1, DPY30, LTN1, RPL13AP7, SGTA, ANK3, CCR2, CDPF1, CASP10, TMED10, NEXMIF, MZT2A, H3C14, ANKRD36BP2, RP11-1280N14.3, NMRK1, IGHG1, ZNF275, CD320

Study: GSE52742
